Gene list: CPC006 OV7 6H-piplartine-10.0
Species: Homo sapiens
Database: Enrichr library LINCS L1000 Chem Pert
Set type: genes differentially expressed after treatment with a drug or compound
Resource: https://clue.io/

Up-regulated or higher (97):
ABCB4, ADCYAP1, ADRA1A, AHSA1, AOX1, APBA1, APEH, APOE, APPBP2, ARG2, ARHGEF3, ARIH1, ATG3, ATP2B2, BBX, BMP3, BSPRY, C1orf35, C5, CAPN10, CASP1, CCHCR1, CCL25, CENPC, CFH,
CLTB, CORO1A, CYP51A1, DICER1, DMWD, DPM2, DTNA, EFCAB11, EIF1AX, EML3, EPAS1, FKBP1A, GAR1, GFAP, GLI2, GRM5, GYG2, HAVCR1, HERC6, HLF, HSP90B1, HSPH1, HUNK, HUS1, IGFBP1,
IGHM, IL13RA1, IMPG1, IPO13, ISYNA1, ITGA2B, JAK3, KCNMA1, KERA, KHSRP, KIAA0319, KIF5B, KIF5C, LAMA1, LOX, MAP3K4, MELK, MLNR, MPIG6B, NALF2, NPR2, NREP, NRIP2, NRIP3, NUP93,
OXA1L, PHGDH, POLD4, PTK2B, SIRT3, SLC14A2, SNAP25, SUV39H1, TCP10L3, TSEN2, UBE2C, UBQLN2, VWA7, XRCC4, ZCCHC24, ZNF586, ZNF783, ZNHIT2, ZNHIT6, ZPBP, ZSCAN12, ZYX

Down-regulated or lower (79):
ACAA2, ADM, AICDA, AKIRIN2-AS1, AKR1A1, AKR1C1, AKT3, ALDH3B1, AMBN, AMDHD2, AOX1, APOC4, ARIH2, ASGR2, AURKA, BLK, BLOC1S1, BRCA2, C2orf72, CACNG5, CALM1, CD209, CD84, CDADC1, CDKN1C,
CENPN, CERS4, CFAP68, CHD8, CHIC2, CHRNB3, CLDN11, CNOT7, COL11A1, COPZ1, CREB1, CREM, CUL4B, DCAF6, DDX17, EHD3, ELF5, EPB41L1, ETF1, ETS2, EYA2, FAM162A, FBXO11, FXYD6, G6PC2,
GNPDA1, GUF1, HESX1, ID4, IPPK, KAZN, KCND3, LARP1, LOC100170939, LPGAT1, MAPKAPK2, METTL4, MTCL1, MTERF3, MVB12B, NOC2L, NRTN, PPP2R5A, PWP1, RAB27A, RPAP1, RUVBL1, SGF29, SPAG7, TDRD3,
XBP1, ZNF821, ZNF83, ZNF862
